CRCGN013_HEPG2_24H:K13
Homo sapiens, Harmonizome dataset Carcinogenome Chemical Perturbation Carcinogenicity Signatures

DMBA 39.6 um perturbation at 24 h in HEPG2 (Carcinogenome)

Set type: small molecule perturbation
Association: gene-small molecule perturbation associations by differential expression of gene following small molecule perturbation
Measurement: gene expression by L1000 assay

Increased expression (1000):
CDPF1, RPL39L, ABHD4, BZW2, INPP1, TXNRD1, HLA-DMA, LRP10, ABCB6, NANOS3, TIMP2, MYLK, PRAF2, MMP2, CBR1, CNPY3, LCN2, RELB, E2F2, BACE2, CAPN1, TATDN2, DDB2, JADE2, PLP2,
BLCAP, FOSL1, SH3BP5, SLC25A14, CHN1, ADRB2, RFNG, KIFBP, TUBB6, MLLT11, CXCL2, FOXJ3, PIK3R3, LSR, DUSP14, MAMLD1, MICALL1, CTSL, FCHO1, CBR3, PLK3, SQSTM1, OXCT1, SERPINE1, GFOD1,
TKTL1, IER3, DCUN1D4, POLD4, PNKP, SNAP25, SQOR, CDC45, LPAR2, NSUN3, STX1A, DYRK3, STIMATE, CYCS, CCDC92, UBQLN2, NOTCH1, INPP4B, TAC4, EPHB2, KCNJ10, RAC2, TREM1, PPARG, COL4A1,
SMAD3, GATA3, HERC6, IL4R, KCNE4, POM121L2, CCL2, ETV1, ZPBP, CATSPERG, ETS1, KEAP1, MUC1, INSL6, GNAI1, CH25H, BMPR1B, CTSK, TRIP12, PPP4R3B, TSC22D3, BTG2, MAP7, MAPKAPK5, WNT3,
KLHL21, RRP12, PTX3, TIAM1, PMAIP1, PLEC, COL11A1, BRDT, KLRC3, ZNF276, DNAJB2, HOXA10, SPTAN1, SLC29A3, SP140, ADAM29, DNM1L, DNALI1, MROH7, BAMBI, SLC16A4, LGALS13, CYLC2, TIMP4, SYNRG,
SPATA31A3, CLPX, ZDHHC17, LOC122526780, OCM2, FGF14, LIF, SCN3A, BATF, RRAGA, BMP15, CRYGA, ADGRE5, ANKRD7, RBMY1J, PHLDA3, BCL3, ARHGAP4, GPR17, VAT1, ADGRB3, CST2, SOX4, TRPA1, DGKB,
ZBTB48, NTM, MAGEA1, DNASE2B, ATP6V1G2, BCOR, TSPO2, RIPOR1, INPP5D, CD1C, CDKL2, NFATC1, ADAM30, SLC35F5, IKZF3, ALX4, XPC, DDR1, DDX4, ATXN3L, OR2H1, TLR3, PDE11A, OR10C1, PRSS58,
BACH2, HCFC2, TERF2IP, IL13, CST1, TRPM2, RCVRN, SPTBN5, GFPT2, OMG, SOCS4, RND2, ATAT1, GK2, SPAG7, IL4, KDM6B, TMEM101, DHX29, SHC1, PARP12, H2AP, NCAM2, SNAI1, COL6A2,
FGF16, CTAG2, CD40LG, KHDC1L, EDA2R, SLC25A31, GRK4, RPGRIP1, GRIA1, PHAF1, PYGM, RFX4, DCX, TCP11, WNT1, AP4M1, HTR1B, KCND1, NPBWR2, CASS4, TRIM49D2, TOP3B, ELF4, ZCWPW1, ADAM20,
KLRC4, SOX21, PLPPR1, MYOF, STC2, H4C7, DUSP21, NUP133, TSSK1B, YAF2, SLC24A4, COL6A1, SOD1, CRISPLD2, TOX, CST8, HSD17B3, EFNA2, BAG2, TNFRSF10B, CRYBA4, CEL, MAGEA8, STON1-GTF2A1L, R3HDM4,
SRPX, PRAMEF12, MTERF4, CABYR, NINL, ZNF280A, NFKB2, SPMAP2, NEDD9, PHF14, HSPA1A, GRIN2D, OR1D4, GUCY2F, UBQLN3, GRIK3, GAGE8, ITGA5, SH3TC1, VN1R1, ZNF440, TNR, CDH20, TP53, MAB21L2,
PPP4R3A, EPHA3, ADGRG1, TSSK2, PRDM13, EGF, MTERF3, RALGDS, LOXL1, TBC1D3G, SCRT1, SLC75A1, IL1B, RBMXL2, RNF25, HOXA2, JAM3, CRYBB1, CHMP1B, SIGLEC15, LDHAL6B, DIPK1A, MTHFD2, LHX1, REM1,
COL4A6, PEX12, DOCK6, C1QL1, CBL, SLC35F6, ATG2B, SMCP, SKIL, SLC1A6, DUSP13A, POLR2K, ZC2HC1C, IRGC, SPATA6L, PPIL6, NXF2B, LRRN3, PLSCR2, STK17A, CAPN10, MTMR1, ENAH, MAGEA9B, DCHS2,
TMEM185B, FAABTP, PDHA2, ACRV1, SSBP2, EPN2, SCN2A, MAGEC1, ZNF506, OMP, PRAME, GPATCH2L, ACSBG2, THBS3, TP53BP2, CD1B, IL11, MSH4, CCDC82, EDN2, UBE2A, ACKR1, GPR68, PPP1R2C, AANAT,
ADAM21, S1PR5, CABP5, TMEM156, LRP1B, SAGE1, CARMIL1, GPC1, GRM3, PGAM2, NPY, APOLD1, ADIPOQ, IL1A, PDE7B, DGKA, SYNGR4, PRAMEF13, ZNF154, TLL2, PHKG1, APPL2, GPR135, VPS28, ZNF343,
SSX5, PORCN, CA10, RBM41, PRKCQ, P2RY4, CXCR5, CCDC68, OVOL3, IL2RA, IL1RAPL2, KCNIP1, SYCP1, TGIF1, PPEF2, CDKL3, CUEDC1, NXPH4, RCN3, GRM2, ANKRD37, RANBP9, DOCK10, DENR, NR0B1,
CCIN, DDX51, MLF1, PCDHGA9, TBPL1, UPK2, ABCC3, GPR19, TADA2A, TREH, BMP3, LRRC3, OR1A2, DDX25, PEX11A, GABRQ, STUM, EHD1, LMTK2, IL26, CNTNAP3B, SMURF1, ARHGAP24, OR10H2, LOC100533997,
PLPPR4, RTN4, SLC9A3, ULK1, USH2A, B3GNT4, KIDINS220, PPP1R3A, CRB1, SSX4B, NT5M, TACR3, SLC30A4, TSBP1, FILIP1L, CSNK1E, GAPDHS, UPK3A, KRT37, GPER1, S1PR1, TRPC7, MTM1, VPS50, COPS8,
CKMT2, HOXB8, MN1, SNTG1, HTR2C, AGTR2, GCNT4, TRIAP1, PAPOLB, NLRP1, CSAG2, TAS2R8, LOC102724428, ZNF257, PLEKHA6, ARPC1B, CSF2, NT5E, CSRNP2, CNTN5, SPON1, PADI3, ATP1B4, OR7A17, GHITM,
SLITRK3, ZNF778, GLP2R, CAPN11, SCAND1, TEX12, ADGRL4, SSX2, SCN1A, EZH1, MAP4K2, PYHIN1, IFT70A, GNAT3, ZNF225, EPB41, CFAP46, ANP32D, PSG11, NR2E3, CSK, ACTL7A, EMC10, GIPR, ACR,
IKBKB, ZXDA, GTF3C5, RFX3, CMKLR2, DDX43, GPR75, KIAA0232, ANPEP, PRKCH, AIMP2, SIPA1, FAM3A, KLHL11, IL24, HROB, TTC21B, RHCE, COLQ, LGSN, CNTN1, NR4A3, ATP7A, CUZD1, NAPG,
MOG, NTN1, CRYGB, PLIN1, NRDE2, CDKN2A, ZNF674, CCDC87, BRD8, USP27X, IFT56, ZAP70, GPR87, PLEKHS1, ANKMY2, MAGEA4, ENTPD3, SPATA17, IL5, PAX1, DBN1, APH1B, SRPX2, TRIM68, GNG13,
SSX1, TEX13A, LIM2, FGF7, SLC16A5, TUBG2, ADD1, NRL, KCNE1, ZKSCAN2, TRIM66, TMBIM1, ABCD1, VWF, RNF32, TTLL3, KCNV2, SLC19A2, UCHL1, CCT6B, DCAF17, CHD3, LCOR, PARP11, SLC48A1,
STAMBP, SLC6A16, CHODL, GP6, GALR1, SETD4, MAGEB2, ZDHHC11B, LMCD1, RFPL1, OR1A1, EDC3, TAS2R13, ZNF80, GAGE1, F2RL2, ZNF442, PLPP1, IKZF1, OR5I1, ZNF157, SGCB, AEBP1, PAPPA2, RAB4A,
MMP13, TAOK3, ODF1, CACNB4, SPSB1, ANKMY1, FOXE3, KLRC1, OPRM1, RAPGEF1, AURKC, APBB1, CTLA4, GML, ATP5PB, GPR31, SEMA7A, APLNR, CNTNAP1, OR1D2, CDK11A, PSMB10, ST3GAL5, HAPLN2, CYSLTR1,
DSCAM, FRS3, CRHR2, EIF1B, CRISP2, NPVF, MDM2, MAP9, CTAGE1, PPARGC1A, PROCR, PRND, P4HA2, CRH, ELOA2, IFIT5, ILKAP, PXDNL, BMP10, DNTT, IRF5, APOBEC2, CCDC70, NOVA1, FPGT-TNNI3K,
PAX9, GPX2, PLCD1, PTGES, IL12A, DDIT4, MPP2, AQP6, OVOL1, LAP3, RGCC, ZNF75D, BFSP1, IL6, TAS2R3, UCN, FOXH1, ZNF669, MTMR7, CASR, CHRND, INSL4, EDN1, SOX17, GJC2,
KCNA3, GDF9, ZNF467, HCRT, ZNF671, CD37, SNUPN, C6orf89, SHH, CD9, NEUROD2, IL2, NPY4R2, TMEM223, SPTA1, MYO3A, CCL1, H2AB2, TRPM1, CREM, RAVER2, ADARB2, ZNF675, MICALL2, OR12D3,
ZBTB25, SOX30, DAZL, TH, H1-5, NMBR, CYP3A43, KDM4D, ST8SIA2, ZFY, PML, KLF2, CFAP68, TRPC3, NKX3-2, ZNF407, GPR20, SZT2, EMILIN1, VPS53, ABL2, COX4I1, BANP, HLCS, MAGIX,
ITGB8, CT55, CWC25, NR4A1, PNMA3, OAS2, TRABD, RAB21, NAALADL1, CTAGE8, GNRH1, ATP13A1, TIGD6, FAM107A, ASIC4, NTSR2, CAVIN3, NR6A1, FOSL2, ACOT2, RHOF, CSNK1G1, TLL1, ATP1B3, NHLH2,
RAPGEF3, SYNPO2L, TCIM, SLCO1C1, ZMAT3, SLC22A11, GABRB3, DFFA, RAG2, INPPL1, SH2D1A, KRT83, TMEM100, MAGEB1, DNAJC6, CGRRF1, MED9, TSC22D1, NPHP1, AMIGO2, CST4, ZNF549, SH3GLB2, MELTF, BEST2,
KLHL22, MIDEAS, PCDHA6, TEX28, MMP27, OR3A1, EHBP1L1, PRLH, PRH1-TAS2R14, SPACA1, MORC1, MAGEA6, GFRA4, WRNIP1, DOK3, HIC1, SIRT4, GPR173, GSC2, GUCA1B, SIM1, AARS1, CLIP3, UCP1, TRAPPC10,
HSPG2, PRR3, GPR85, FCRLB, SVEP1, LYZL6, LRRTM2, TRIP11, ICOS, PLXNB1, GZMM, TEC, KIFC3, NFATC4, MAGEB3, MMP3, SOX1, KCNH1, ADAMTS20, BRD9, CLCN4, SEPSECS, TRIM62, BANK1, ZBTB33,
DYRK1B, SMPD1, DEFB126, ALOX5, COL6A3, SKAP1, RHOBTB2, PAX7, CHRM5, GRIA4, CDY1, GABRR1, NFKBIE, SLC39A4, LAMB4, FAT2, RUBCNL, KLK15, MVP, SLITRK2, LOC102725023, IZUMO4, SLC22A14, TSPAN5, ABCA4,
ADPRH, CCT8L2, TRHR, TUBA8, CD69, HERC3, MAGEA10, SSTR4, PLEKHA2, ZNF79, DENND5B, STMN4, DKKL1, MCF2L2, ARAP2, PRKAB1, CASC3, CYP2C19, CSN1S1, SFMBT1, NLGN1, TCIRG1, GDF3, RRH, SAMD9,
TRMT2A, TALDO1, ABL1, MC3R, GSTM3, F8, POU3F4, MYT1L, DNAH17, TWIST1, RLN2, BCO1, SPIB, ZNF592, MPIG6B, MOBP, PNKD, PLD3, LGR4, LMBR1L, TAF7L, ATG4A, SLC6A7, MMP19, SLC25A22,
P4HTM, GARS1, HSD17B1, CATSPERB, PLEKHH3, IRS4, MAGEC3, LAIR2, MAGEA2B, LPAR4, USP29, MAP3K2, KRTAP5-3, DPF1, CSRP3, OR10J1, NUDT11, PREX2, PRSS2, ROM1, GLRA3, BAG3, KCNA1, H2BC17, PGAP1,
OLFML2B, ZNF287, DNM2, PIP4K2B, POU6F2, SERPINB6, GMEB1, SMG6, NQO1, EFCC1, CCDC7, CCN4, PCDH11X, NCR1, UPK3B, OR2F2, KRTAP2-3, PCDHB1, IGF2R, NKX3-1, PITPNM3, ACOXL, CSF1, ACSL6, SPAG1,
IL9, PCDHGA11, CHRNB3, SHOX, EMC3, NEUROD4, KCNC3, GATA1, TRPC1, CFAP44, NOL4, MAGEA12, MC1R, DOP1B, GON4L, PLXDC1, SH3GL3, SSTR1, HID1, KCNK1, SLC25A30, SSX3, NRG2, MPPE1, SETBP1,
TRPM6, CHRNB4, AKAP3, PADI4, PPARGC1B, PLA2G2F, RPE65, AFF4, TREM2, WNT7A, ATF7IP2, RLIM, CCDC177, PRDM5, MUC16, ITGB4, OR11A1, B3GNT3, CEP97, MAFK, PLEKHA8, STK32B, OR2J2, NR4A2, LYPD1

Decreased expression (386):
ISOC1, ZW10, PKIG, LSM6, NCK1, FDFT1, ACOT9, GTPBP8, HERPUD1, MRPS2, S100A4, SYNE2, PSRC1, LBR, BLMH, PECR, ITFG1, TCTN1, ZMIZ1, HAT1, CCNA2, ANO10, AKAP8, SLC25A13, SPDEF,
NT5DC2, MAP3K4, TIMM9, CASP3, YME1L1, TES, CTNND1, TMEM109, CRELD2, HMGCR, CNDP2, MYBL2, HMGCS1, SUV39H1, HS2ST1, HSD17B10, CHEK1, NGRN, PCCB, NCK2, PLK1, ALDH7A1, DYNLT3, RPIA, SATB1,
MTFR1, CRYZ, ALDOC, OXA1L, UBE2C, TRAP1, POLE2, C2CD5, CCNB1, DERA, RNF103-CHMP3, THAP11, PDIA5, G3BP1, AURKB, ANKRD27, CDC20, KYAT3, OIP5, PRPF19, DNAJA3, GDPD5, EPB41L2, NANS, MACROD1,
PIK3R4, SOAT2, DSG2, NUP62, ITGAE, DENND10, BUB1B, EXOSC8, PCNA, TSEN2, RPS5, ATF6, CERK, SAE1, TNIP1, HOOK2, HEATR3, ERO1A, HSPE1, MCM3, MSH2, CDK1, SNX5, PARP2, MSRA,
KDM3A, MPZL1, PRKCD, NLRP2B, TBC1D4, POP7, GMEB2, COG2, BNIP3L, SORD, SPC25, LOC124907782, TOPBP1, EIF2D, DPM1, STIL, HSD17B11, RFC3, KIF2C, FCER1G, STAT1, P4HA1, PSME2, SLC35F2, BNIP3,
DNMT1, EIF4H, EIF2AK3, FUT1, UXT, SNX11, KIF23, KDELR2, ARID5B, UBE2J1, RPN1, TXNDC5, POLA1, PDCD5, PPP2R3C, FEN1, TPD52L2, DNAJC24, AUNIP, SLC12A8, IL32, MTA1, NEFM, CEP63, SAA4,
MRPS27, ATP11B, TM9SF2, CEBPA, ERBB2, TOP2A, AKR1A1, PPFIA3, PCBD1, METTL9, WDR82, ASAH1, HMGA2, CCDC25, KLHDC2, PRRC1, PALM2AKAP2, ICE1, TRAPPC3, INTS9, MAP2K1, KIF15, TTK, PCID2, PLS3,
NSMCE4A, NELFB, FAM20B, CEBPD, CADPS2, RSU1, CDC6, ADI1, TIPRL, VKORC1, RPAIN, PIP5K1B, DNAJC15, HIKESHI, SCFD1, CTNNAL1, CLIC4, GID8, UBA5, RFC2, RNF130, EXTL2, DMAC2, CTSC, TMEM214,
TMEM258, FBXO5, MAP2K5, DENND2D, ZFAND1, SMYD2, DHFR, LYZ, M6PR, RUSC1, TARBP1, YTHDF1, NPDC1, RMI1, NUCB2, DNAJC3, ALG8, PPP2R5E, ITGB1BP1, HYOU1, LOC127933115, CDC23, XRCC1, CYREN, TBC1D9B,
MRPS7, MNAT1, ZC3H7A, PLPBP, VAPB, PXMP2, NUP85, UBE3C, FAM32A, CALU, ZDHHC6, POLR2H, MRGBP, FNDC3B, AMOTL2, PPID, SRSF6, SNCA, TMED7, FAM3C, TNFRSF21, LMNB1, B4GAT1, MRPL11, GINS1,
DCK, SDC2, MRPL48, DUT, TXNDC15, PJA2, SECISBP2, MCTP1, SF3A3, LMO4, PAAF1, NOL11, PITPNC1, FTO, FUT4, CHST1, LSM5, EIF2B5, WASF3, TNFRSF17, SPATS2, AURKA, SLAMF7, MSMO1, FZD1,
TENT4A, SLAMF1, PIGN, SIK2, FKTN, CPVL, NDUFB6, FBXO11, NUS1, NVL, SACM1L, RWDD3, NHLRC2, ERLIN1, MZT2A, MCM10, SORL1, FGFR4, DBR1, SNX2, COG4, DEXI, RIOX1, CLNS1A, DHX35,
ERCC6L, TIPIN, POLD3, SRPRB, USP8, CARS2, FLVCR2, PFAS, ANXA7, ATL2, SUMO4, MTHFD1, RABL3, UGP2, RNF114, LY96, SEC16A, PEG10, SNX4, SAMHD1, WDR76, BABAM1, RAD51AP1, TTC27, MRPL46,
PDIA4, IFNAR1, SKIC8, EMC9, LMO2, LIME1, ZWILCH, TWF2, MNDA, KIF14, DCLRE1B, ACTR3B, KIF22, SNRPA, MAPKAP1, TRAPPC4, TTI1, PAGR1, SLC6A14, YARS2, SEMA4C, USP48, ETHE1, PSMF1, ERI2,
HNRNPF, BFAR, DHCR7, SEC61G, COX16, RAD23B, SRPRA, MCM4, SEC24A, TFAM, POGLUT1, HDAC3, AGPAT5, ADAM10, H2BC12, PARN, MTPAP, FUBP3, TLR5, CHEK2, SAP30, SLC25A36, RAB9A, GORASP2, OSER1,
BMS1, SULT1A2, AK4, NR1H4, PRDX4, TMED9, KIF11, GBP1, MOSPD2, BRD3, SSNA1
